Depomedrol
Homo sapiens, Enrichr library LINCS L1000 Chem Pert Consensus Sigs

Set type: genes differentially expressed after treatment with a drug or compound
Resource: https://maayanlab.cloud/sigcom-lincs/#/Download

Up-regulated or higher (250):
AKAP1, CPD, QDPR, TAGLN2, MTUS1, CPS1, BBOX1, HMGCS1, RUVBL2, FIS1, ETNPPL, TMEM176B, NUAK1, NFIB, MYO1B, PER1, EFNA1, ACD, GNA13, KRT6A, SMCO4, USP7, MARCKS, HK3, ZBTB16,
NRP1, LMAN1, TPPP3, IFI44L, KCTD12, IFITM2, GAL, SFTPB, ACSL1, CAVIN2, TSC22D3, TIMP3, JADE2, EPS8, HMGB3, HEATR1, FBN1, CLCA2, MYO5C, AGPAT2, NOL3, SERPINA1, CYP51A1, DHCR7, SORBS2,
ACSL3, JADE1, ALDH1A1, LMO3, PRKCD, AOX1, TJP2, GTF2I, MYBPC1, AKR1C2, CLCA1, DMBT1, HPN, SMPDL3A, ME1, HIPK3, IFITM3, DRAM1, SLIT2, IFRD2, PLXND1, TKTL1, TLR4, TRIM22, EIF4G1,
KIF20A, LTF, KCNJ2, S100A8, RBM47, FGF13, TFCP2L1, COBLL1, AZGP1, TXNIP, SLC31A2, IDH2, UBAP2, PGD, CHCHD7, CLTC, SNRNP200, AQP1, ACOX2, AKR1C3, PALMD, CDA, IL1RN, LIMCH1, ZNF586,
CIT, SPRR1B, DHCR24, PEG10, PNMA2, AHNAK2, MAB21L1, PLXNB1, KRT5, REEP1, EFEMP1, MYLK, TGFBR2, UTRN, PAX5, DGLUCY, IMPA2, CYB5A, P2RY13, S100A2, ORM1, KAT8, CAPN3, SLC6A6, IPO13,
S100A14, NADK, RNF167, DKK1, STEAP3, TTN, SERPINF2, SETBP1, SYBU, PRPF8, NFATC3, TCTA, SLC22A4, TMEM131L, SLC7A6, PGC, STARD7, IDI1, CRYBG1, IRS2, ACKR1, FAIM, HNMT, BIN1, RCAN2,
NACC2, PRMT1, MSMB, SLC2A5, CD34, HLA-DPA1, KRT14, SNX7, LSS, LAMP3, STOM, FGR, KRT6B, ECHDC3, OXA1L, ANG, MAP3K2, PAN2, TACC2, RFTN1, KLF7, ARSJ, IL13RA2, CX3CR1, SPINK5,
CHST15, TFEB, CCR1, MUC5B, ANPEP, GLUL, KLF2, FPR1, RUNX1T1, IRAK1, SLC27A3, AGT, MAP4K4, ALDH6A1, SQLE, NSDHL, TACSTD2, SOX11, GFOD1, MGLL, AK1, ODAM, DPYSL2, AKR1C1, CDS1,
PI3, MRPS2, SLC1A3, EXOC5, APOD, KRT1, KLF4, SCD, RBPJ, TNS3, CXADR, ELAVL1, SFTPA2, ALDH3A2, ACVR1B, PER3, AUTS2, DPYD, S100A9, PPL, CYP1B1, LOX, EXPH5, FABP4, TSPAN8,
CLIC3, ATAD2, FGFR3, NEBL, NR2F2, CD302, ENPP2, SF3B2, MAFB, KHDRBS3, SRSF1, SMAD1, JAG2, SCNN1A, GASK1B, CTSH, KIF1B, ASPA, DNAJA3, NDNF, FKBP5, FN1, POLR2J, GSTA1, BASP1

Down-regulated or lower (240):
ABCG2, ACP5, ACTR3, ADAM19, ADAM28, ADGRG6, AKR1B1, ALDH5A1, ALDOA, AMIGO2, ANKMY2, ANXA1, ANXA6, APOBEC3B, APOBEC3G, ASNS, ATF3, ATP6V1D, AVEN, BCAS2, BCL2A1, BEX4, BIRC3, BMP7, BPGM,
BST2, BTBD3, CADM1, CAMK2N1, CCL2, CCNA1, CCNB1, CD200, CD58, CD9, CDC20, CDC42SE1, CDKN1B, CHAC1, CLEC11A, COL4A5, COL6A2, COLGALT2, COMMD8, CORO1B, CREM, CRY1, CSRP1, CTSA, CTSB,
CXCL3, CXCL5, CXCL8, CYTIP, DNAJB1, EDN1, EIF3M, ELF3, ENO2, ENPP1, EPHA3, EPHB2, ESR1, EVI2A, EYA2, FANCL, FBXO28, FEZ1, FLT3, FOSB, FRZB, FUT1, G3BP1, GAS1, GBP2,
GCLM, GDF15, GGH, GLA, GMFB, GOLGA8A, GPNMB, GSTO1, HAPLN1, HBZ, HDAC9, HEXB, HGF, HMOX1, HNRNPL, HPF1, HS2ST1, HSPA6, ID1, ID4, IDS, IER3, IER5, IFI35, IFI6,
IFT20, IGFBP3, IL6R, ITGAV, ITGB1BP1, ITK, ITM2A, ITM2C, ITPA, JAG1, JCHAIN, KAT2B, KIAA0753, KIF5C, KLRB1, KRR1, KRT18, KRT19, KRT20, KRT8, KYAT3, LAMC2, LAMP5, LBH, LGALS1,
LMO4, LRRN3, LXN, LY75, LYZ, MATN2, MBOAT7, MCOLN1, MFAP3L, MICAL2, MKKS, MMP10, MMP12, MMP7, MPPED2, MSX1, MXI1, MYBL1, NAP1L2, NCALD, NDFIP1, NDRG2, NETO2, NLRP2, NTS,
NUP85, OSBPL8, PANK2, PARP8, PFDN4, PHC1, PHLDA1, PID1, PIK3CA, PIM1, PIP5K1B, PJA1, PLAT, PLAU, PLK2, PNMA8A, PPBP, PPIB, PRKACB, PSMB9, PSMF1, PTGS2, PTN, PTS, PTTG1,
QPCT, QPRT, RBBP8, RBM34, RBP1, RCN1, RCN2, REXO2, RHOF, RIOK3, RND3, RNF144A, RRS1, RTCA, SAMSN1, SCG5, SEL1L3, SELENOF, SFRP4, SLC23A2, SLC25A24, SMAD3, SNAI2, SNAP23, SOX17,
SPATS2, SPON2, SST, SSX2IP, STAB1, STAR, STK17A, STUB1, SV2A, TAP1, TCEAL9, TCF21, TDP2, TEK, TENT5C, TGIF1, THAP11, TMEM126B, TMEM14A, TMEM158, TNFRSF21, TPBG, TPM2, TRAF5, TRIB2,
TRPV2, TSPAN13, TWF1, UBB, UPK1B, VCAM1, VEGFA, VLDLR, VPS16, WDR45, WT1, XPNPEP1, XPOT, ZDHHC17, ZFAND1
